A549 BMS-911543 10UM 24H
Homo sapiens, Enrichr library Sciplex Drug Perturbation Signatures 2025

Set type: genes differentially expressed after treatment with a drug or compound
Resource: https://jaspar.elixir.no/

Up-regulated or higher (500):
NOSIP, PLEC, ERCC3, PPP6R2, ARL15, ARHGAP42, KPNA3, HNRNPC, KPNA1, RBL1, GPS2, NIPSNAP1, WWOX, CLSPN, CCDC14, BAZ1B, UBE2D2, RSBN1L, MYO6, SPNS1, UBR4, IQCB1, ANP32B, RALGPS2, CERS4,
SUN1, RB1, FAM222B, CEACAM6, NUP155, SEMA4D, CTSD, H4C3, HNRNPUL1, KATNBL1, PHPT1, GPBP1L1, NECTIN3, KRT81, SUMF2, RPS2, ECT2, SUZ12, CERT1, KCTD20, EREG, HLCS, DSG2, ID3, MSRB3,
GNPDA1, NFX1, CAMK2D, TRPM7, RPLP1, RPL23, SUPT5H, TPX2, PHC3, LASP1, KNTC1, GCLC, MCM3AP, EPN1, RAB2A, ZNRF3, NEMF, TPM4, TYW1, VPS45, NUSAP1, RPL28, DDX11, ZNF236, ACTN4,
CDC42EP4, KCTD1, KCTD13, SIPA1L1, GFOD1, ORC5, KIF5B, MYO5C, RUSC2, TP53I11, PPARG, RPS11, SPG7, TNFRSF10A, CD81, HPGD, TM4SF1, LDHB, AVEN, OPA3, NRCAM, TRAPPC12, KRT18, NRAS, VCL,
PPM1D, AGL, MISP, TNPO3, FANCC, CFDP1, TPP2, ARF3, PTGES2, ODR4, LPAR1, PSMD8, NOP56, TOR1AIP1, TNFAIP8, SCYL1, CDC123, PHACTR4, ENSA, NF1, MBNL1, ERH, KCNH8, CENPP, HDLBP,
TTC1, ZBED5, CCAR1, TM7SF3, ABL2, EPB41L1, CEP83, PLCD3, ANP32A, TANK, ATP11C, TP63, IARS2, LLGL2, DLGAP3, RAB11FIP5, USP6NL, DEPDC5, CAB39, PCBP2, RPL18, MYOF, ZNF75A, DYRK1A, NSD2,
KCMF1, CST3, NDUFAF6, TJP1, NSD3, RSL1D1, CTCF, NT5DC3, PARN, PUM3, PUM2, PLCXD3, PDGFD, RPL13A, ZFP36L1, ECD, HDGFL3, MTOR, ZER1, RAD51B, YWHAE, SRPK1, ALDH1A1, AAK1, BRI3BP,
MGA, FTL, IRF2, PPP4R3A, ACO1, SRFBP1, CALR, VGLL4, ZMYND11, AUP1, ZSWIM6, XPO4, MAP4K4, UQCRC2, HSPG2, USF3, ODF2, TAF3, LGR4, RPS19, ECI1, AGR2, CKAP5, CPNE8, GPAA1,
RAB3IP, NACC2, S100A10, UVRAG, LCMT1, PRR11, DIAPH3, ASAP1, WASHC5, ZRANB3, VRK2, CLU, RFX3, SLC38A1, KIF16B, CRK, ARHGAP21, ANO6, CDK13, AKAP13, PRIM2, GAPDH, UQCRC1, PSPC1, RPS16,
STK10, HSPA4, DAD1, PDLIM5, USF2, DST, SIMC1, XRCC6, ATG5, MAML3, TPCN1, SRGAP2, ACTR2, DIAPH1, ECPAS, USP9X, EXOC6, TBC1D16, MORF4L2, ZC3H13, CENPE, SLTM, GABRB3, GANAB, FLOT2,
PLEKHH2, STIL, ANXA1, LMAN2, SAP130, LAMB1, UBAC2, ZMYM4, ELF2, PDE7B, SCARB1, SFPQ, SLAIN2, CRLF3, ANKMY1, PRPF38B, BMAL2, ZNF326, MAP3K2, SH2D4A, MTDH, CLINT1, GPR135, SLC25A16, SNX24,
DNM1L, ZNF438, KMT2C, MARK3, ARHGAP11B, PDE4B, KMT2A, CLMN, CENPK, SEC11A, ARFGEF2, RHOA, PABPC1, PLEKHA7, RNF130, SIPA1L3, PSMD2, PARVA, TRIM24, CYP26B1, GMDS, KRT19, POGZ, FBXW8, EIF4G3,
WDR59, TOP2A, ZFYVE26, PCSK7, TAC4, MCU, ACTR10, NSMCE1, ZNF532, TM4SF20, GNAS, TAOK1, PSMA1, ZNF609, MCM9, KEAP1, VPS25, MYADM, PDLIM1, ZFP36L2, DERA, XPO1, SYNGR2, TAF7, TMOD3,
MZT2B, ANKRD17, PKN2, KPNA6, DHRS7B, LRP8, ETNK1, HIBADH, WWP2, ARL3, NCOA3, OS9, DIP2C, GEMIN5, SEPTIN9, RNGTT, EIF3B, CDCA2, EIF4G1, PLPP1, GPX2, MRTFA, KRT8, HGS, CSDE1,
TM9SF3, SPTLC2, PA2G4, XRN2, DDX6, SPAG9, ITCH, ARRB2, ABHD2, CMTM4, MICU1, MRTFB, RBM3, PSMD5, IGF2BP3, ALDH3A1, MLLT10, PDE3A, SCARA5, DENND6A, PBX1, VTI1A, SLC35D1, GDNF, SLC38A10,
MAP7, SEMA4B, GSTP1, PDE10A, SLC25A2, ZFC3H1, UBE2L3, PAPSS1, SLC12A2, DNAJC21, RBMX, MAPKAP1, ST3GAL3, FUCA2, CYP20A1, MAML2, COBL, SLC7A5, SIN3A, L2HGDH, ARHGAP18, BCAS1, PPHLN1, UBA2, RTF1,
DIS3L, CENPF, TNS3, GAB2, RRM2, GDI2, GON4L, TBCK, AAGAB, CCDC91, RFWD3, RNPEP, PIAS2, RPS18, CCNJL, IREB2, NUDC, TKT, CORO1B, NCAPD2, GDE1, NAA25, NPTN, DDOST, TIMM50,
NEDD4L, PTEN, DHX29, ASPM, SPTAN1, ATL2, ZNF644, LCOR, EPB41L5, BLTP1, EXT1, SLC9A2, SSNA1, RAB35, EPHX1, ULK2, ERCC8, EXOC4, PEDS1, PARD3, ARHGEF2, NAP1L1, ACADVL, YY1AP1, NR3C1,
SLC41A2, HSP90B1, SPOPL, TMSB10, CUEDC1, AHNAK, H2AZ2, TRIP12, MUC5AC, WAPL, FRYL, RPAP2, MIS18BP1, BDP1, DNAJC22, TTC7B, GLG1, GPBP1, ATAD5, GALNT1, RAB10, ZNHIT1, SNRPB, CCDC34, SERPINA2,
HNRNPU, ZFR, COX4I1, P4HB, CFLAR, LAMP1, MYO19, ACLY, SLC75A1, ARID1A, CORO2A, ARID4B, UNC13B, BIN3, IMMP2L, UTY, GTF3C1, ATP13A2, SELENOI, VKORC1, RPS6KB1, DSTN, AGAP1, FANCD2, TOM1L2

Down-regulated or lower (500):
SERINC5, ARMCX5-GPRASP2, RAPH1, SLC39A10, SQSTM1, ERICH1, MEF2A, FNDC3B, OSBPL3, RBPMS, SHLD2, BRWD3, APBB2, DYM, SEC24A, RABGAP1, CYB5B, CLIP2, HMGXB4, NR2F6, MLPH, CCDC12, ZSWIM5, CSNK1G3, EGFR,
ABTB3, DAND5, MYO10, PRAG1, PTP4A1, PATJ, PDZD8, POU2F1, ANXA4, C2CD3, NVL, INPP4B, THOC2, KDM3B, MTCL2, DNHD1, SH3RF1, SKIL, RPL30, COX6A1, DLG1, MYO1E, ATG10, ERRFI1, CPLANE1,
CMIP, RSF1, FBXL17, ARHGAP26, ARL6IP5, ETV6, ATOSA, PPP1R9A, USP24, TTC28, BCL6, AGO2, SLC6A6, DDHD1, PLXND1, FOXP1, PHF21A, EP400, IDE, GLIS3, NT5C3A, LTBR, TTC7A, MAN1A2, PRICKLE2,
DENND5B, PPIB, SERPINE1, NCOA7, BMPR1B, PTPN12, RNASEH1, VCAN, PROCR, P3H4, ATP6V0E1, PTPN4, NCBP3, NAPEPLD, USP15, LCLAT1, CCNL1, LARS1, CATSPERB, OSGIN2, NCOA2, MSH3, PPARA, RPL10A, GBE1,
SEL1L, CYRIB, CCND3, NBEAL1, JMJD1C, UGGT1, NBAS, ZNF280D, CCDC57, MAPK1IP1L, CAPZB, MKLN1, PIKFYVE, SMG1, HIF1A, RALGAPA1, ABCC4, FTH1, SEC23IP, TRIO, SCAF8, B4GALT5, BCAP29, RBM33, SON,
MED27, RPL15, KRABD4, SBNO2, MAP3K20, FNBP1, NRP1, MED13L, CHMP2B, BCAS3, TNRC6A, TRIM37, ABCC3, MAP2K2, ERBB3, KIF3C, ATXN1, GAREM1, EIF3A, FN1, MAP4, ERGIC1, TBC1D22A, WWP1, KIAA0753,
KIF13A, PPP1R13B, AHNAK2, RHPN2, SPATS2L, PRKCE, FAM107B, MIPOL1, CACNB2, WDR43, RPL12, ROCK2, KIFC3, RPN1, PHACTR2, CNKSR3, CEP290, TAOK3, CNNM2, SYAP1, KLHL20, CHCHD3, SMARCC2, NPAS2, IL13RA1,
SCFD1, CLIP1, DIDO1, LPP, SLC38A2, NAE1, TUBB, NRDC, SLC39A11, PTPRM, COPS3, AKR1B1, PPP6C, ARHGAP24, HDAC8, TPR, DNMT3A, RACK1, VPS13C, PDE4D, GPCPD1, ESYT2, ZBTB4, NDFIP1, GMCL1,
NBR1, ERC1, LDHA, EEF2, AKT3, RBM6, TRAM1, JAG1, RERE, MGLL, ARID1B, NLK, DNAAF5, TGOLN2, ANKRD44, BBX, MSN, STAT5B, NFKBIB, ZFYVE9, CP, CRIM1, NIBAN2, PKM, RPS27L,
PPP3CC, FLNB, URI1, ACOT7, YWHAG, TTC19, CDK17, YWHAB, MVD, SOS2, TNFRSF1A, PAFAH1B1, CLTC, HERC1, GARRE1, YIPF4, SGMS1, USP34, PTPRK, SETD2, SLC35F3, VCP, SND1, GLS2, SYT1,
LARP4B, PDK4, GAPVD1, MBD4, LPGAT1, MYCBP2, CA12, INTS4, SPTBN1, LARGE1, CEACAM19, SFTPA2, SMARCA2, KLF5, DARS1, SLC33A1, PACS1, MFF, LGALS12, KYNU, FOXK1, TANC2, PSD3, MITF, ASTN2,
PLOD2, NLN, ABCC1, SNAPC3, DSPP, RBM39, TSEN2, STXBP1, TSPAN14, FZR1, LTAP1, SLC30A6, MAPK8, FBXW2, CDC42BPA, ENO1, RSPO3, GSR, SPRED1, ATP2B1, MTUS1, PI4KA, RPL7L1, BIRC6, C5,
MCFD2, NRG1, ATRX, NUP54, COL4A5, NXPE3, REV3L, HIP1, SCD, PHLPP1, SLC25A37, NCOR2, VAC14, TAF15, BAIAP2L1, DCAF7, LRRK1, MAP3K14, SETX, HECTD1, GOLGA4, SUPT6H, PHGDH, IGFBP3, INTS6,
CELF1, ARHGEF3, AFF4, HSPA8, CTBP2, LRRFIP1, AKAP12, LIMCH1, PSMD11, LRMDA, CD99L2, DNM1, ADAM17, RPS6KC1, H3-3B, GRAMD1B, IGSF1, YWHAQ, IGSF11, PVR, TRPC4AP, PSME3IP1, MTHFD1L, RPS6KA3, INO80,
PCDHB16, CEP192, SRRM2, CCDC142, SLC2A13, UBXN4, DOCK3, UBE2K, ILF3, ATP2A2, CCDC47, HOOK3, CNTNAP3B, MAGI3, ZNF148, RNF19A, RBM14-RBM4, SLC16A4, PTPRJ, RAI14, USP36, LIMK1, ASPH, GPC6, SPIRE1,
PAQR5, HNRNPD, NFE2L2, SCAI, CNPY2, MTREX, FGD6, MFHAS1, CARNMT1, PRKCA, TBC1D8, MECP2, PKD1, CEP350, CSTPP1, APP, TNKS, EXOC6B, AK8, HIPK2, CSGALNACT1, MARK2, IGF1R, UNK, ATP1B1,
PLA2G4A, HDGF, CFAP44, EPS8, CYP4F11, TACC2, HECTD4, RAB7A, MGST1, TNPO1, TAF1B, CNTN1, TFPI, PTPN3, RAB22A, RICTOR, EFNA5, TRIM44, SMAD3, ABCC2, JPT2, LARP1B, DNASE1, CPSF3, RPL19,
TBCA, DDX46, STAG2, KDM1A, TRAF3, COL5A2, NSMCE2, ASXL2, ZZZ3, ITGA3, TUT4, SAFB2, ERC2, SHANK2, DAPK1, VPS37A, RLF, SETD5, UBB, RPS14, SCAF11, ARFGEF1, RIN2, AGFG1, PDIA4,
AKR1C2, LITAF, TMCC1, THSD4, EHBP1, PRRC2B, NTN4, BHLHE40, CEP112, OSMR, AKIRIN1, TUG1, PSME4, USP33, MTRFR, HERC4, RAB3GAP1, PTK2, GPRIN3, DIP2B, UBE2E2, NT5C2, SLC39A14, SF3B1, SUMO2,
R3HDM1, STAT1, MLEC, SRSF10, RAP1GAP, DNAJC7, SETBP1, FAF2, AK1, FLNA, CHGB, UBE2H, IGF2BP1, ADAM10, SRGAP1, NFIA, THSD7A, PFKFB3, CNOT1, HCFC1, PTCD3, ANK3, NFAT5, ZC3H14, VIM
